# Salicylic acid_SW48

Organism: Homo sapiens
Source: Harmonizome dataset Tahoe Therapeutics Tahoe 100M Perturbation Atlas
Set type: drug perturbation
Association: gene-drug perturbation associations by differential expression of gene following drug perturbation
Measurement: gene expression by RNA-seq

Salicylic acid perturbation in SW48 cell line (Tahoe Therapeutics)

Increased expression (100):
HSP90AA1 SLC2A1 RCOR1 FHIT HILPDA HMGA2 HNRNPA2B1 NDRG1 ACTG1 CCSER1 HIVEP2 SNX9 HSPA8 CPOX MYO5B SYNE2 IMMP2L PRELID2 SORL1 ATP2B1 ZSWIM6 ANXA1 FRAS1 PARD3 USP9X
AKAP13 LDHA YWHAZ NUP50 FNDC3B AKAP12 HSP90AB1 GBE1 ATXN1 JARID2 ITGA6 DYNC1H1 MGAT5 MACF1 MYH9 EEF2 EFNB2 EPB41L2 IGSF9B HSPA9 HDAC4 MBOAT2 EIF4G1 TTC3 CREB5
EZR RAD51B DIP2C ARIH1 EXOC4 HOMER1 FOS VMP1 IGFBP3 SAMD4A PHLDA1 POTEF OSBPL10 CNOT1 EXT1 AGAP1 RPL3 VEGFA UBAP2 WWOX INTS6 APLP2 PTPRG SIPA1L1 SEMA3B
ITGB1 SPTAN1 MYO1B SPTBN1 RRM2 DDIT4 PSAT1 BRD2 ASPH RASAL2 TSC22D2 PPP3CA TEAD1 LGALS12 ZNRF3 FAT1 NHSL1 HERPUD1 SPATS2L FAM120A SLCO1B3-SLCO1B7 TCF7L2 NCAPG2 FMNL2 RAPGEF2

Decreased expression (100):
CD55, LMO7, OXR1, RPS24, TXNRD1, NCEH1, GOLGA4, RAB10, RPL26, ITPKC, SERINC5, RPS6, EIF1, MTAP, TMSB10, RBM25, NAALADL2, RPL11, TAF1D, CD36, EVA1C, TPT1, RPL12, RUNX2, RPLP1,
RPL35A, TOP1, LOC102724023, RPS8, HDAC2, RPLP0, SERPINB1, PLAUR, HSPA5, RPL32, RPL34, ARL6IP1, NAP1L1, RSL1D1, NEMF, LRP8, RPS19, ITFG1, RPL36A, ITPRID2, RNF43, NCOR1, VCL, RPS4X, RPL31,
RPL36, RPL19, RPS3, FOXO1, RPL23, LAMC2, RPS6KA3, NR4A1, ZMYM2, RALGPS2, TAX1BP1, USP6NL, RPS28, RPLP2, RPS2, RPL30, ADGRA3, PPP2R5E, RALA, RPL17-C18orf32, KLF6, SLC25A36, TBL1XR1, KDM3A, CLASP2,
MAP3K2, AREG, PRRC2C, ARFGEF2, TUT4, PDE4B, YBX3, SLC38A1, RPL9, TCERG1, NF1, ANXA3, RPL13A, FNDC3A, AVL9, SGPP2, MYOF, OGA, NFXL1, ARL5B, SERPINB5, RPS15, BRAF, STRN3, PAN3
